Organism: Mus musculus
Source: Enrichr library RNAseq Automatic GEO Signatures Mouse
Set type: genes differentially expressed between conditions of a GEO RNA-seq study

Up-regulated or higher (250):
Vars2, Syt8, Ctnnal1, Klhdc7a, Ddr1, Pkp4, Tspan2, Grb7, Ces2g, B4galt6, Vstm2b, Slc60a1, Esrp2, Flrt3, Cxcl17, Onecut3, Vsig1, Nt5c3, Aldh1l1, Eef2k, Zfp239, Nsmf, Msi2, Arhgap12, Tsc22d1,
Mlph, Krtcap3, Arl14, Plekhb1, Celsr1, Fxyd3, Elmo3, Sptssb, Cdc14a, Rgs11, Tamalin, Chst8, Kif12, Sh3bp4, Ehf, Akr1b8, Krt18, Sult1c2, Pou2af3, Gsto1, Gcnt3, Eya2, Cgn, Camk2n1, Kif5c,
Osbpl3, Prom1, Col27a1, Capn5, Rap1gap, Nipsnap1, Clic6, Homer2, Clu, Gjb1, Dock1, AIM1, Cdc42ep1, Slc28a3, Cdh13, Slc4a4, Paqr4, Lzts3, Tc2n, Rnf217, Wdr6, Ccdc198, Ica1, Arhgef19, Abcc3,
Gm19680, Ptprk, Stk25, Efna4, Mal, Paox, Vill, Wnt7a, Galnt4, Sgsm2, Hid1, Hnf1b, Card10, Ptgr1, Pgap1, Lsr, Gprc5c, Mid2, Kcne3, Sh2d4a, Ripply3, Mmp15, Ca2, Fut2, Rassf7,
Arhgap21, Ralgapa2, Golm1, Rtn4rl1, Crb3, Bicdl1, Klc3, Parm1, Hdac11, Prdm16, Galnt12, Shc2, Trpm4, Gsta4, Ahcyl2, B3gnt3, Npy, Rgs17, Plcd3, Sema3c, Pex26, Pafah2, Pak4, Tff1, St8sia3,
Prkab1, Elapor1, Arhgap44, Scmh1, Prrt1b, Tmem184a, Mmp7, Pdzk1ip1, Als2cl, Gfpt1, Hdac7, Tnk2, Duox2, Cx3cl1, Pamr1, Adgrl3, Paqr8, C1galt1, Gsta3, Klf11, Magi1, Sdc1, Caskin2, Fermt1, Tmie,
Prss8, Plekhg6, Wasl, Pafah1b3, Llgl2, Patj, Il17re, Vsig2, Plscr1, Tox, Dhx32, Myo10, Golim4, Tmprss4, Mansc1, Mtmr11, Cmtm4, Npdc1, Pdgfc, Muc1, Galnt3, Cttn, Tfr2, Sdcbp2, Adgrg1,
Habp2, Spart, Pkhd1, Slc10a2, Plekha6, Chrnb1, Atf3, Tyro3, Myo6, Ppl, Slc35f5, Cilk1, Fer1l4, Pgcka1, Wfdc18, Slc44a4, Ambp, Cyp39a1, Unc13b, Tff2, Bcam, Lrrc26, Cited4, Gnai1, Hpn,
St14, Cblc, Jup, Vsig10, Ldhd, Enpp5, Gata5, Ppp1r13b, Ildr1, Smpd3, Tjp2, Dok4, Epn3, Tent5b, Etl4, Vnn1, Cnksr1, Alcam, Gprc5a, Slc37a1, Arhgap5, Shf, Agrn, Ugt2b35, Ncmap,
Paqr5, Ccdc120, Cep170b, Sgsm3, Abcc4, Porcn, Abcd3, Gkn3, Mllt3, Cfi, Bcl9, Sh3yl1, Bmyc, Prr36, Ptpn3, Ephx4, Tm4sf4, Oplah, Ttc39a, Vtcn1, Cd99l2, Sel1l3, Muc4, Ctse, Mecom

Down-regulated or lower (250):
1600014C10Rik, 6430548M08Rik, AB124611, Abtb2, Adap2, Adgre5, Adrb2, Akna, Alox5ap, Ap1s2, Ap2a2, Apbb1ip, Arhgap24, Arhgap31, Arhgap4, Arhgap45, Arhgap9, Arhgdib, Atp10d, Atp13a2, Atp8b4, Bach1, Bcl2a1b, Bcl2a1d, Birc3,
Bmp2k, C5ar1, Camk1d, Card9, Cbl, Ccr1, Ccr5, Ccrl2, Cd14, Cd177, Cd244a, Cd300lf, Cd33, Cd37, Cd80, Cd83, Cd84, Cebpa, Cebpb, Cerk, Cfap43, Cfh, Chst12, Chsy1, Cish,
Clec4a2, Clec4a3, Clec4d, Clec4e, Clec5a, Cmklr1, Cnr2, Coro1a, Coro1c, Cotl1, Crispld2, Csf1, Csf2ra, Csf2rb, Csf2rb2, Csf3r, Ctsc, Cxcl14, Cxcl2, Cxcr2, Cyp4f18, Cyria, Cyrib, Cyth4, Dennd1c,
Dennd4a, Dennd5a, Dgat1, Dhrs9, Dock8, Dpep2, Dpy19l1, Dse, Emb, Evi2b, F10, Fam111a, Fam20c, Fam217b, Fcgr3, Fes, Ffar2, Fgr, Fmnl1, Fn1, Fnbp1, Fosl2, Fxyd5, G0s2, Gab2,
Gas7, Ggt5, Glipr2, GM14548, Gm42674, Gmip, Gng10, Gpr35, Gpsm3, Grk6, Hcar2, Hcls1, Hexb, Hopx, I830077J02Rik, Ier3, Il10ra, Il17ra, Il1b, Il1r2, Il6ra, Inpp5d, Irf5, Jaml, Jdp2,
Kctd12, Klf2, Klhl6, Lair1, Lilrb4a, Lrp1, Lrrk2, Lyn, Lyst, Mafb, Map3k3, Map3k8, Marchf1, Mbnl1, Mcl1, Med12l, Mmp25, Mmp9, Ms4a6c, Msn, Msrb1, Myo1f, Ncf1, Ncf2, Nfam1,
Nfil3, Nfkbia, Nfkbid, Nfkbie, Ngp, Nhsl2, Nin, Nlrp1b, Nlrp3, Notch2, Nr4a1, Nrros, Nuak2, Ogfrl1, Ostf1, Otulinl, Pag1, Pde4b, Peds1, Peli2, Pilra, Pim1, Pip4k2a, Pira2, Pirb,
Plcl2, Plekhm3, Plekho1, Pon2, Ppp1r3d, Pram1, Prex1, Prune2, Pstpip1, Ptafr, Ptpn1, Ptpn6, Pycard, Pygl, Qki, Rab44, Rab8b, Rap1b, Rap2a, Rassf2, Rassf5, Rcsd1, Rel, Relt, Rgs1,
Rassf4, Rnf149, S100a4, S100a8, S100a9, Samsn1, Sell, Sema6b, Sgk3, Sh2b2, Sh2d3c, Siglece, Sirpa, Sirpb1a, Gda, Slc2a3, Slc36a1, Slc38a12, Slfn1, Slfn2, Snx18, Snx20, Ssh2, Stk10, Stk17b,
Stk4, Tacc1, Tarm1, Tcirg1, Tgfbi, Tln1, Tlr2, Tlr6, Tmem170b, Tnfaip3, Tnfrsf1b, Tnfsf14, Lcp1, Trem1, Treml2, Treml6, Trpm2, Trps1, Trpv2, Tyrobp, Ubash3b, Vav3, Wipf1, Xylt1, Zeb2

Gene list: Musashi2-Reporter Positive Kpf Fc GSE114906 1
Study: GSE114906
